Organism: Homo sapiens
Source: Harmonizome dataset Tahoe Therapeutics Tahoe 100M Perturbation Atlas
Set type: drug perturbation
Association: gene-drug perturbation associations by differential expression of gene following drug perturbation
Measurement: gene expression by RNA-seq

Increased expression (100):
- KRT8 (keratin 8)
- SEMA3B (semaphorin 3B)
- CTNNB1 (catenin beta 1)
- PABPC1 (poly(A) binding protein cytoplasmic 1)
- PLEC (plectin)
- KRT18 (keratin 18)
- H1-0 (H1.0 linker histone)
- EEF2 (eukaryotic translation elongation factor 2)
- SLC2A1 (solute carrier family 2 member 1)
- HNRNPA2B1 (heterogeneous nuclear ribonucleoprotein A2/B1)
- FLNA (filamin A)
- PPP1R15A (protein phosphatase 1 regulatory subunit 15A)
- ELF3 (E74 like ETS transcription factor 3)
- LUC7L3 (LUC7 like 3 pre-mRNA splicing factor)
- SLC20A1 (solute carrier family 20 member 1)
- MYH9 (myosin heavy chain 9)
- ACTN4 (actinin alpha 4)
- BHLHE40 (basic helix-loop-helix family member e40)
- KMT2E (lysine methyltransferase 2E (inactive))
- MATR3 (matrin 3)
- SNX9 (sorting nexin 9)
- EPS8 (EGFR pathway substrate 8, signaling adaptor)
- FXR1 (FMR1 autosomal homolog 1)
- B4GALT5 (beta-1,4-galactosyltransferase 5)
- NCKAP1 (NCK associated protein 1)
- PPDPF (pancreatic progenitor cell differentiation and proliferation factor)
- LMTK2 (lemur tail kinase 2)
- MYO5B (myosin VB)
- HNRNPA1 (heterogeneous nuclear ribonucleoprotein A1)
- LENG8 (leukocyte receptor cluster member 8)
- KMT2C (lysine methyltransferase 2C)
- AFDN (afadin, adherens junction formation factor)
- HNRNPH1 (heterogeneous nuclear ribonucleoprotein H1)
- TFG (trafficking from ER to golgi regulator)
- VMP1 (vacuole membrane protein 1)
- MGAT5 (alpha-1,6-mannosylglycoprotein 6-beta-N-acetylglucosaminyltransferase)
- RAD23B (RAD23 nucleotide excision repair protein B)
- EWSR1 (EWS RNA binding protein 1)
- CCNL1 (cyclin L1)
- USP3 (ubiquitin specific peptidase 3)
- VEGFA (vascular endothelial growth factor A)
- MED13L (mediator complex subunit 13L)
- ZNF292 (zinc finger protein 292)
- NONO (non-POU domain containing octamer binding)
- ANXA11 (annexin A11)
- TRA2A (transformer 2 alpha homolog)
- TRA2B (transformer 2 beta homolog)
- MKI67 (marker of proliferation Ki-67)
- FAR1 (fatty acyl-CoA reductase 1)
- TNIP1 (TNFAIP3 interacting protein 1)
- ADAM17 (ADAM metallopeptidase domain 17)
- RPL3 (ribosomal protein L3)
- RAB1A (RAB1A, member RAS oncogene family)
- RAD21 (RAD21 cohesin complex component)
- SPTBN1 (spectrin beta, non-erythrocytic 1)
- RBM39 (RNA binding motif protein 39)
- CST3 (cystatin C)
- DCBLD2 (discoidin, CUB and LCCL domain containing 2)
- CAPZA2 (capping actin protein of muscle Z-line subunit alpha 2)
- PTMA (prothymosin alpha)
- NAMPT (nicotinamide phosphoribosyltransferase)
- ARRDC3 (arrestin domain containing 3)
- MEF2A (myocyte enhancer factor 2A)
- KDM6A (lysine demethylase 6A)
- NUMA1 (nuclear mitotic apparatus protein 1)
- DYRK1A (dual specificity tyrosine phosphorylation regulated kinase 1A)
- MTMR3 (myotubularin related protein 3)
- YBX1 (Y-box binding protein 1)
- LUC7L2 (LUC7 like 2, pre-mRNA splicing factor)
- EEF1A1 (eukaryotic translation elongation factor 1 alpha 1)
- MED15 (mediator complex subunit 15)
- XPO1 (exportin 1)
- FMR1 (fragile X messenger ribonucleoprotein 1)
- ITGB1 (integrin subunit beta 1)
- PNN (pinin, desmosome associated protein)
- LRRFIP2 (LRR binding FLII interacting protein 2)
- UBA6 (ubiquitin like modifier activating enzyme 6)
- ARHGAP26 (Rho GTPase activating protein 26)
- FHIP1A (FHF complex subunit HOOK interacting protein 1A)
- HUWE1 (HECT, UBA and WWE domain containing E3 ubiquitin protein ligase 1)
- TSC22D2 (TSC22 domain family member 2)
- RYBP (RING1 and YY1 binding protein)
- MACF1 (microtubule actin crosslinking factor 1)
- UBR5 (ubiquitin protein ligase E3 component n-recognin 5)
- CTNND1 (catenin delta 1)
- USP9X (ubiquitin specific peptidase 9 X-linked)
- NPTN (neuroplastin)
- UGCG (UDP-glucose ceramide glucosyltransferase)
- MKLN1 (muskelin 1)
- DSPP (dentin sialophosphoprotein)
- ANXA2 (annexin A2)
- RPL23 (ribosomal protein L23)
- HSPA8 (heat shock protein family A (Hsp70) member 8)
- YWHAQ (tyrosine 3-monooxygenase/tryptophan 5-monooxygenase activation protein theta)
- GPRC5A (G protein-coupled receptor class C group 5 member A)
- PPP1CB (protein phosphatase 1 catalytic subunit beta)
- TUFT1 (tuftelin 1)
- TPM3 (tropomyosin 3)
- ARGLU1 (arginine and glutamate rich 1)
- RBM33 (RNA binding motif protein 33)

Decreased expression (100):
MAML2 EHBP1 ZBTB20 ZMYND8 AGAP1 TPT1 ROCK2 PARP14 FTL MACC1 NKD1 IMMP2L NCEH1 STAT1 SLC12A2 GCC2 SDK1 CDK13 SNTB1 NFAT5 CUX1 CDC42BPA DLG1 TMEM123 SLC38A1
RPS6 SERPINE2 NEBL PATJ PTPRK MX2 SCD ZBTB38 STAU1 CADPS PLSCR1 CEMIP EPB41L1 USP34 RPL35A EXOC4 HSPD1 TAF1D SMURF2 LOC102724023 BPTF GMDS CTNNA2 GNAS SP100
LARS1 CCND1 EPCAM HM13 EIF2AK2 PCSK5 LAMA4 PKP4 IER3 CD2AP SOX4 NFIA ETV6 NR6A1 EIF2S2 ATRX RIGI DACH1 EIF4G3 CD55 ZNFX1 SVIL NRP1 PHF14 MYO1E
IARS1 TAS2R14 FTH1 GTF2IRD1 CPEB4 TPM4 HSPA5 HSP90AA1 RPLP1 SERINC5 SMARCC1 CTSD ZCCHC7 SEMA5A ANK3 TMTC2 RAD51B AHNAK KCNH8 MAP4 ZKSCAN1 ARHGAP5 KPNB1 BMPR2 LDHA

Gene list: Ferulic acid_SW1417
Ferulic acid perturbation in SW1417 cell line (Tahoe Therapeutics)
